SENCR HCA-SMC knockdown GSE51878
Homo sapiens, Enrichr library RNA-Seq Disease Gene and Drug Signatures from GEO

Study: GSE51878
Set type: genes differentially expressed between conditions of a GEO RNA-seq study
Resource: http://www.ncbi.nlm.nih.gov/geo/

Up-regulated or higher (498):
COL4A1, CD200, HAS2, GSDMB, CSRP2, C6orf132, FLNA, PCDH10, SPINT2, NR4A2, CSRP1, MGARP, RP11-977G19, CCN2, ITGB8, C8orf58, CCDC80, PIM1, DSP, INHBA, KRT8, SCG5, ZMAT4, MT1X, AC090498,
GPR155, PCK2, MTRNR2L10, DNAJB2, CPE, CRISPLD2, MTRNR2L1, TMSB10, SLC7A5, AOC3, RP11-574F21, UGCG, FAM3C2P, PTTG1IP, FAM162A, THBS1, AC026348, EIF4EBP1, EMC9, SNTA1, SEC61G, ADAM19, CARHSP1, DHRS3, P4HA1,
IL1A, ELN, RFLNB, FGF14, HILPDA, STAT4, KCNG1, TPD52L1, CRIM1, RHOB, TRIB3, COXFA4L3, DUSP1, PPP1R3C, PLIN2, CCNG2, RP11-73M18, RPL10, SLC6A8, MMP12, TRPA1, RASGRP1, PYGL, STK38L, EDIL3,
ANKRD1, FAM156B, MTHFD1L, RP11-134F2, MTRNR2L6, ATF5, HDHD5, HYI, IGFBP4, GPR176, COXFA4, TENM2, DPYSL4, SORT1, WSB1, FERMT2, SYNM, FGFR1OP2, AVEN, GYS1, CDKL5, PFKFB4, PTGES3L-AARSD1, CCL28, GADD45B,
MCAM, TNFRSF11B, PDE4C, TXNDC12, PXDC1, HAS3, EPDR1, SCD, COL3A1, RP13-1032I1, ZNF470, BOK, SHROOM3, SPAG4, DNAJB9, STC2, TST, TMEM45A, RPS8, DDX41, CCL20, ANKRD37, TPD52, CTC-575D19, MMP8,
CNN2, ARG2, VGLL3, HAGH, KRT80, LBH, EEF1A1, ZNF395, NR4A3, BTG1, TRAF5, GREM1, DDIT4, RAB23, COL11A1, NEXN, KCNC3, CCN1, MYLK, DDX50, CCSAP, FAM47E-STBD1, SGK1, NPR3, LOX,
SLC16A1, VWA8, PDE1C, TNS1, PSAT1, AGPAT5, SLC6A9, TIMP3, LDHAP4, NUAK1, RASSF2, NXPH3, BEX1, PFKP, SH3BP5, HLA-L, AMIGO2, JADE1, RP11-159J3, GPRC5A, GPT2, FTH1P15, TRPC4, TPM1, ASS1,
MNMIP1, SLC2A5, COMMD6, COL12A1, CH17-478G19, SERAC1, PYCR1, CTPS1, SLC25A4, PKDCC, PHGDH, CXCL5, APBB3, IL11, VSIR, FAM167A, MYL12A, FNIP2, TM6SF1, OAS3, FLNB, ADARB1, RPL39, CD55, CNN1,
ADM2, USP54, RPL7, CMKLR2, C5orf46, MTHFD2, AC127070, TPM2, BDNF, GPR146, LOXL3, ZNF281, RBM3, FILIP1L, GRIA3, INTS13, PDLIM5, RAB33A, RPS27A, PLEKHA2, MUC1, ANKRD13A, PMAIP1, TPT1, MTRNR2L12,
CDH8, ITGA1, NR4A1, JPH2, SLC1A5, KCTD20, RNF187, LMAN1, SAA2, STBD1, MXI1, SLC1A4, FHL1, CEMIP, GPAM, CALD1, COL4A2, NUDT18, HERPUD1, AL135787, FST, ADAMTS12, F3, PCSK7, ERO1A,
KCNK6, MAP3K8, SLC3A2, ACTN1, ACTG1, NNMT, ZNF503, BAG2, NTN4, SCAND2P, ITGB3, MT3, MYH10, ARSB, ANGPT1, VPS13A, DSTN, FNDC1, ATG9B, IGF1, VLDLR, LHX9, ACTB, SLC39A8, IDH2,
ITGA11, RCAN1, MTRNR2L11, GAPDH, CTDSPL2, EDN1, ITGBL1, DYSF, ATF4, SLC25A36, MME, SRGN, COL4A4, ALPK2, HSPB6, TCIM, PLCB4, SLC2A1, WNK4, ITGAV, PLN, INTU, CEBPD, PTPRE, NEGR1,
MTRNR2L8, BCKDK, PRKAA2, ARHGEF28, LRRFIP1, TES, TRPT1, COL4A3, CD2AP, PLP2, CBLB, ATP2A2, FAM124A, C22orf39, SERPINE1, AOPEP, SIK1, FER1L4, PDE4D, LIMS2, HSP90B1, MYADM, FOXD1, NEDD9, BST1,
CERKL, ZRANB1, BNIP3L, RNF41, MYO10, RP11-673C5, ACKR3, ERMP1, ARHGEF34P, HSPB1, RNASE4, CHSY3, AK4, RORA, LCP1, ADM, SPARC, TPM4, FSTL3, RARRES2, DDAH1, NUPR1, DORIP1, AJUBA, HSPB7,
TPI1, KCTD11, PGK1, INHBE, INSIG2, HAPLN1, SLC38A1, SMYD2, ULBP1, JMJD6, PRKAB2, GABARAPL1, SAA1, ALDH1B1, MT-CO3, LIMA1, CH507-9B2, PSMC1P1, GARS1, TMEM47, MFAP5, CSF2RB, SLC8A1, UAP1, COL15A1,
NEDD4L, FGF2, CNN3, PDLIM3, CCL11, NPPB, PAWR, LMO7, SH3BGR, ENO2, AK2, PDK3, PIAS2, RAB8B, RP11-196G11, PTPRB, WNT5A, TUFT1, HLA-G, MYOCD, C1orf198, UGP2, VDAC1, SDC2, MYL6,
P2RX1, MYL9, PGRMC2, COXFA4L2, CLIC3, ITGA4, DNAH11, VKORC1, FGF11, TLCD3A, SFRP4, DLC1, HLA-J, IL6, ACTA2, GALNT15, KCTD16, ALDOC, PPFIA4, MYCT1, LOXL2, KBTBD11-OT1, LMOD1, SYNPO2, ARLN,
SIRPA, ACTG2, COX20, NMD3, IGFBP3, FMOD, TXNRD1, KRT7, HEG1, SPRY1, DAW1, LOC102724560, IRAG1, KIAA1191, NUAK2, ITGB1, CMAHP, CBS, GRAMD2B, GBE1, RIOK3, AGA, PPP1R13L, COL5A2, ENC1,
CLTCL1, PTGS2, BNIP3, ASNS, CXCL8, MXRA7, ARL4A, CEBPG, LDHA, PDLIM2, SIAH2, FSTL1, TOMM7, HAS1, DIPK2A, VWA1, LMCD1, IGFBP5, NIM1K, RCOR1, GLS, ENO1, SPCS2P4, IER3, B4GALT1,
TGFBR1, RP11-432B6, SNTB1, CHAC1, HTR2A, RPSA, GLIPR1, EIF2S2, ARID5B, RP11-140L24, KRT81, ENAH, RP11-15J10, DHRS13, MTRNR2L4, RPLP0, POSTN, PPP1R3B, PLOD2, NRXN3, RPL9P8, ERRFI1, TAGLN

Down-regulated or lower (497):
ABI3BP ABL1 ABLIM3 AC010970 ACTN4 ACTR2 ADAM12 ADAR ADD1 ADD3 ADGRL2 ADGRL4 AEBP1 AFAP1 AFF4 AGRN AHNAK AHNAK2 AKR1B1 AKR1C1 ALDH1A3 ALDOA AMOTL1 ANGPTL2 ANPEP
ANTXR1 ANTXR2 ANXA1 ANXA2 ANXA5 AP2B1 AP2M1 APLP2 APP ARCN1 ARF1 ARHGAP21 ARHGEF12 ASPH ATP13A3 ATP1A1 ATP2B1 ATP2B4 ATP5F1A ATP5F1B ATP8B2 B2M BGN BLTP2 BMP2
BSG BZW1 C1QTNF1 C1R C1S C3 C6orf62 CA12 CALU CANX CAPN2 CAPRIN1 CAV1 CCL2 CCND1 CD164 CD248 CD276 CD44 CD59 CD63 CD68 CD81 CDC50A CDCP1
CDH2 CDKN1A CEP170 CERCAM CFB CHD4 CHPF CHPF2 CKAP4 CLDN11 CLIC1 CLMP CLSTN1 CLTC CNOT1 COL16A1 COL1A1 COL1A2 COL5A1 COL6A1 COL6A2 COL6A3 COL7A1 COL8A1 COPA
COPB2 COPG1 CORO1C CPXM2 CREB3L2 CRTAP CSDE1 CSF3 CTHRC1 CTNNA1 CTNNB1 CTSA CTSB CTSC CTSD CTSL CTTN CXCL1 CXCL12 CXCL6 CYB561A3 CYBRD1 CYP1B1 DCBLD2 DCN
DDB1 DDOST DDR2 DDX17 DDX3X DDX5 DKK3 DNAJA1 DPP4 DPYSL2 DSEL DST DYNC1H1 DYNC1LI2 ECE1 EDEM3 EEF2 EGFR EIF2AK2 EIF3A EIF4A1 EIF4A2 EIF4G1 EIF4G2 EIF4G3
EIF5A EIF5B EMILIN1 EMP1 ENG EPAS1 EVC EXT1 EXT2 F2R FAT1 FBLN2 FBN1 FKBP10 FMNL2 FNDC3B FTH1 FTL FUT8 G3BP1 GALNT2 GANAB GASK1B GCN1 GFPT2
GJA1 GLG1 GNAI2 GNAS GNG11 GNS GOLGB1 GOLM2 GPNMB GRINA GRN GTF2I HDGF HDLBP HECW2 HEXB HIF1A HIPK2 HK1 HK2 HLA-A HLA-B HLA-C HMGA1 HMGA2
HNRNPA1 HNRNPA2B1 HNRNPA3 HNRNPC HNRNPDL HNRNPH1 HNRNPK HNRNPU HSP90AA1 HSP90AB1 HSPA4 HSPA8 HSPA9 HSPG2 HSPH1 HUWE1 IFI16 IFI6 IFITM3 IGF2R IGFBP7 IL1B IL1R1 IL24 IL33
IL6ST ILF3 IQGAP1 ITGA2 ITGA5 ITGB5 ITM2B JUN KCTD12 KDELR2 KIF5B KIRREL1 KPNB1 LACC1 LAMA1 LAMA4 LAMB1 LAMB2 LAMC1 LAMP1 LAMP2 LAPTM4A LARP1 LDHB LENG8
LGALS1 LGALS3BP LHFPL2 LIF LIMS1 LIPG LMNA LRP1 LRP10 LRRC15 LSS LTBP2 LUM LY6E MACF1 MAGED1 MAN1A1 MAN2A1 MAP1A MAP1B MAP4 MAP4K4 MATR3 MCFD2 MCL1
MDM2 MGAT4B MLEC MMP14 MMP2 MMP3 MPZL1 MRC2 MSN MT-ATP6 MT-CO1 MT-CO2 MT-CYB MT-ND1 MT-ND2 MT-ND4 MT-ND5 MT-ND6 MT2A MTPN MVP MX1 MYO1B MYOF NAMPT
NAP1L1 NAV1 NAV2 NBPF14 NBPF19 NCKAP1 NCSTN NDST1 NFE2L1 NIBAN2 NID1 NOMO1 NOMO2 NOTCH2 NPM1 NQO1 NRP1 NT5E NUCB1 NUCKS1 NUCLEOLIN NUMA1 P3H1 P4HA2 PABPC1
PALM2AKAP2 PAPPA PDE4DIP PDGFRA PDIA6 PGAM1 PGD PHLDA1 PID1 PIEZO1 PKD2 PKM PLBD2 PLEC PLOD1 PLPP3 PLXNA1 PLXNB2 PLXND1 PPFIBP1 PPIB PRDX1 PRKAR1A PRKDC PRNP
PRPF8 PRRC2A PRRC2B PRRC2C PRRX1 PSAP PSMD2 PTMA PTPN11 PTPRK PTX3 PXDN QSOX1 RAB10 RAB31 RAB7A RALA RANBP2 RCN1 RGMB RHOA RHOBTB3 RND3 RNF213 ROBO1
RPL4 RPN1 RPN2 RRBP1 RTN4 S100A16 S100A6 SCARB2 SDCBP SDF4 SEC22B SEC31A SEC61A1 SEMA3C SERBP1 SERINC1 SERINC3 SERPINH1 SET SETD7 SF3B1 SFPQ SH3PXD2A SH3PXD2B SKIC3
SLC20A1 SLC38A2 SLC39A14 SLC39A7 SLC44A1 SLC7A11 SLFN5 SLIT2 SLITRK4 SMG1 SND1 SNRNP200 SNRNP70 SOD2 SON SPOCK1 SPTAN1 SPTBN1 SQSTM1 SRPX SRRM2 SRSF11 SSH1 SSR1 SSR3
ST13 ST3GAL1 STAT1 STAT2 STT3B SULF1 SURF4 SYNCRIP TAGLN2 TFPI2 TGFBI TGFBR2 TGOLN2 THBS2 TIMP1 TIMP2 TLN1 TM9SF2 TM9SF3 TMBIM6 TMED10 TMEM132A TMEM132B TMEM181 TMSB4X
TNC TNFAIP3 TNFRSF10B TNPO1 TNS3 TPBG TPM3 TPP1 TPR TRAM2 TRIO TRIP12 TSC22D1 TTC3 TTYH3 TUBA1A TUBA1B TUBA1C TUBB TXNDC5 TXNIP UBA1 UBB UBC UBR4
VAT1 VCAN VCP VIM WNK1 WTAP WWTR1 XPO1 XRCC5 XRCC6 YBX1 YWHAB YWHAE YWHAG YWHAQ YWHAZ ZBTB38 ZC3H7B ZFP36L1 ZFP91 ZMIZ1 ZNFX1
